# Irinotecan_LS 180

Organism: Homo sapiens
Source: Harmonizome dataset Tahoe Therapeutics Tahoe 100M Perturbation Atlas
Set type: drug perturbation
Association: gene-drug perturbation associations by differential expression of gene following drug perturbation
Measurement: gene expression by RNA-seq

Irinotecan perturbation in LS 180 cell line (Tahoe Therapeutics)

Increased expression (100):
SLC12A2, EXT1, HSPA8, MYO1E, EEF1A1, RPS12, RPS6, HSP90AA1, PPP3CA, LGR4, LMO7, PDE4D, CRIM1, HIVEP2, MARCHF3, RPS2, ZSWIM6, RPS8, SLCO1B3-SLCO1B7, AFF1, EGFR, LURAP1L, PTPRK, POF1B, PDZD8,
MUC13, TGFBR3, GAREM1, UNC13B, MBNL1, SPTAN1, PARD3B, TPT1, STXBP5, TBC1D8, CATSPERB, AEBP2, NAB1, SIK3, NFAT5, DNAJA1, SMAD2, EIF4G3, DUSP16, PPP1R15A, INTS6, PDLIM5, SAMD4A, RPL37A, FOXP1,
ADGRV1, PSD3, RPS17, SIPA1L2, ARHGAP42, PTPRG, WWOX, CLCN3, IMMP2L, NCEH1, LOC102724023, CEMIP2, TRAPPC9, ASPH, GDA, PCSK5, NEBL, NEDD4L, BBS9, PDE10A, RPL3, MT2A, SOX9, HNF4G, PLCB1,
PCNX2, PRG2, DST, GULP1, CEP128, TNFRSF21, EPHA4, B2M, ADARB1, WNT2B, CENPP, NABP1, RPL9, RND3, SVIL, CFAP44, SLC1A1, SGMS2, SLC38A2, PRKCSH, SEPTIN9, ZBTB20, CRY1, LAMA4, OSBPL10

Decreased expression (100):
- HSPA5 (heat shock protein family A (Hsp70) member 5)
- PTMA (prothymosin alpha)
- HSP90B1 (heat shock protein 90 beta family member 1)
- MUC6 (mucin 6, oligomeric mucus/gel-forming (gene/pseudogene))
- GAPDH (glyceraldehyde-3-phosphate dehydrogenase)
- TMSB10 (thymosin beta 10)
- ANXA2 (annexin A2)
- NPSR1 (neuropeptide S receptor 1)
- NDRG1 (N-myc downstream regulated 1)
- FLNB (filamin B)
- MUC5AC (mucin 5AC, oligomeric mucus/gel-forming)
- GOLGA4 (golgin A4)
- P4HA1 (prolyl 4-hydroxylase subunit alpha 1)
- TNS4 (tensin 4)
- NALF1 (NALCN channel auxiliary factor 1)
- GPRC5A (G protein-coupled receptor class C group 5 member A)
- PABPC1 (poly(A) binding protein cytoplasmic 1)
- RBPJ (recombination signal binding protein for immunoglobulin kappa J region)
- TXNIP (thioredoxin interacting protein)
- SLC7A11 (solute carrier family 7 member 11)
- FAM13A (family with sequence similarity 13 member A)
- NCOR1 (nuclear receptor corepressor 1)
- LDHA (lactate dehydrogenase A)
- PGK1 (phosphoglycerate kinase 1)
- ESYT2 (extended synaptotagmin 2)
- PIGR (polymeric immunoglobulin receptor)
- ITGA6 (integrin subunit alpha 6)
- FTH1 (ferritin heavy chain 1)
- EZR (ezrin)
- HSPD1 (heat shock protein family D (Hsp60) member 1)
- PHLDA1 (pleckstrin homology like domain family A member 1)
- GFPT1 (glutamine--fructose-6-phosphate transaminase 1)
- BIRC6 (baculoviral IAP repeat containing 6)
- PPARG (peroxisome proliferator activated receptor gamma)
- KRT18 (keratin 18)
- HMGA1 (high mobility group AT-hook 1)
- UBA6 (ubiquitin like modifier activating enzyme 6)
- ACTN4 (actinin alpha 4)
- CALB1 (calbindin 1)
- S100A6 (S100 calcium binding protein A6)
- ERO1A (endoplasmic reticulum oxidoreductase 1 alpha)
- BCAT1 (branched chain amino acid transaminase 1)
- SCD (stearoyl-CoA desaturase)
- ITGB4 (integrin subunit beta 4)
- SETD5 (SET domain containing 5)
- WDR45B (WD repeat domain 45B)
- ZFAND3 (zinc finger AN1-type containing 3)
- AGAP1 (ArfGAP with GTPase domain, ankyrin repeat and PH domain 1)
- TPM4 (tropomyosin 4)
- RNF145 (ring finger protein 145)
- GREB1L (GREB1 like retinoic acid receptor coactivator)
- GPHN (gephyrin)
- RAB1A (RAB1A, member RAS oncogene family)
- TNFRSF10B (TNF receptor superfamily member 10b)
- CANX (calnexin)
- FERMT1 (FERM domain containing kindlin 1)
- MUC17 (mucin 17, cell surface associated)
- H1-0 (H1.0 linker histone)
- ENO1 (enolase 1)
- EPCAM (epithelial cell adhesion molecule)
- IARS1 (isoleucyl-tRNA synthetase 1)
- MED13L (mediator complex subunit 13L)
- CEMIP (cell migration inducing hyaluronidase 1)
- MLEC (malectin)
- EREG (epiregulin)
- FNBP1L (formin binding protein 1 like)
- LOC112694756 (uncharaterized LOC112694756)
- GCC2 (GRIP and coiled-coil domain containing 2)
- EEF2 (eukaryotic translation elongation factor 2)
- PDIA3 (protein disulfide isomerase family A member 3)
- ZNF292 (zinc finger protein 292)
- SEC31A (SEC31 homolog A, COPII component)
- GARS1 (glycyl-tRNA synthetase 1)
- PKM (pyruvate kinase M1/2)
- YWHAZ (tyrosine 3-monooxygenase/tryptophan 5-monooxygenase activation protein zeta)
- FBXW7 (F-box and WD repeat domain containing 7)
- CD46 (CD46 molecule)
- KDM3A (lysine demethylase 3A)
- CCNY (cyclin Y)
- EXOC1 (exocyst complex component 1)
- HSD17B12 (hydroxysteroid 17-beta dehydrogenase 12)
- RAP1B (RAP1B, member of RAS oncogene family)
- MON2 (MON2 regulator of endosome-to-Golgi trafficking)
- USP3 (ubiquitin specific peptidase 3)
- P4HB (prolyl 4-hydroxylase subunit beta)
- GRIN2B (glutamate ionotropic receptor NMDA type subunit 2B)
- MBNL2 (muscleblind like splicing regulator 2)
- HSP90AB1 (heat shock protein 90 alpha family class B member 1)
- ITGB1 (integrin subunit beta 1)
- FOSL1 (FOS like 1, AP-1 transcription factor subunit)
- WASF2 (WASP family member 2)
- KIF5B (kinesin family member 5B)
- RAB6A (RAB6A, member RAS oncogene family)
- PPP2R2A (protein phosphatase 2 regulatory subunit Balpha)
- RBM39 (RNA binding motif protein 39)
- SLC35A3 (solute carrier family 35 member A3)
- SREBF2 (sterol regulatory element binding transcription factor 2)
- DDIT4 (DNA damage inducible transcript 4)
- RAB3GAP1 (RAB3 GTPase activating protein catalytic subunit 1)
- IBTK (inhibitor of Bruton tyrosine kinase)
